# Abemaciclib

Organism: Homo sapiens
Source: Enrichr library Proteomics Drug Atlas 2023
Set type: proteins whose abundance changes after treatment with a compound
Resource: https://www.nature.com/articles/s41587-022-01539-0

Up-regulated or higher (149):
- ACVR1B (activin A receptor type 1B)
- ADGRG1 (adhesion G protein-coupled receptor G1)
- ADM (adrenomedullin)
- APLP1 (amyloid beta precursor like protein 1)
- APLP2 (amyloid beta precursor like protein 2)
- APOB (apolipoprotein B)
- APOE (apolipoprotein E)
- APP (amyloid beta precursor protein)
- AREG (amphiregulin)
- ASIC1 (acid sensing ion channel subunit 1)
- ATF3 (activating transcription factor 3)
- B4GALT5 (beta-1,4-galactosyltransferase 5)
- BMPR1A (bone morphogenetic protein receptor type 1A)
- BMPR1B (bone morphogenetic protein receptor type 1B)
- BTBD3 (BTB domain containing 3)
- C1QTNF3 (C1q and TNF related 3)
- CCDC158 (coiled-coil domain containing 158)
- CD63 (CD63 molecule)
- CD81 (CD81 molecule)
- CD82 (CD82 molecule)
- CDC37 (cell division cycle 37, HSP90 cochaperone)
- CDK6 (cyclin dependent kinase 6)
- CDKN1A (cyclin dependent kinase inhibitor 1A)
- CHKB (choline kinase beta)
- CLCN2 (chloride voltage-gated channel 2)
- CLDND1 (claudin domain containing 1)
- CLK1 (CDC like kinase 1)
- CLK3 (CDC like kinase 3)
- CLK4 (CDC like kinase 4)
- CTSA (cathepsin A)
- CTSB (cathepsin B)
- DDR1 (discoidin domain receptor tyrosine kinase 1)
- DHCR7 (7-dehydrocholesterol reductase)
- EMP3 (epithelial membrane protein 3 (MAM blood group))
- EPHA2 (EPH receptor A2)
- EREG (epiregulin)
- F10 (coagulation factor X)
- F2 (coagulation factor II, thrombin)
- F2RL1 (F2R like trypsin receptor 1)
- F5 (coagulation factor V)
- FAT1 (FAT atypical cadherin 1)
- FGFBP1 (fibroblast growth factor binding protein 1)
- FGFR4 (fibroblast growth factor receptor 4)
- FHIT (fragile histidine triad diadenosine triphosphatase)
- FN1 (fibronectin 1)
- GDF15 (growth differentiation factor 15)
- GEM (GTP binding protein overexpressed in skeletal muscle)
- GINM1 (glycosylated integral membrane protein 1)
- GJC1 (gap junction protein gamma 1)
- GNPTG (N-acetylglucosamine-1-phosphate transferase subunit gamma)
- GPANK1 (G-patch domain and ankyrin repeats 1)
- HBA1 (hemoglobin subunit alpha 1)
- HGFAC (HGF activator)
- HMGCR (3-hydroxy-3-methylglutaryl-CoA reductase)
- HS6ST2 (heparan sulfate 6-O-sulfotransferase 2)
- ICAM5 (intercellular adhesion molecule 5)
- IER2 (immediate early response 2)
- IFNGR1 (interferon gamma receptor 1)
- IGFBP3 (insulin like growth factor binding protein 3)
- IKBKG (inhibitor of nuclear factor kappa B kinase regulatory subunit gamma)
- IL10RB (interleukin 10 receptor subunit beta)
- IL13RA1 (interleukin 13 receptor subunit alpha 1)
- INHBA (inhibin subunit beta A)
- INPP5J (inositol polyphosphate-5-phosphatase J)
- ITM2B (integral membrane protein 2B)
- ITM2C (integral membrane protein 2C)
- JAG1 (jagged canonical Notch ligand 1)
- JUN (Jun proto-oncogene, AP-1 transcription factor subunit)
- LARGE2 (LARGE xylosyl- and glucuronyltransferase 2)
- LDLR (low density lipoprotein receptor)
- LPIN1 (lipin 1)
- LRP10 (LDL receptor related protein 10)
- LTBR (lymphotoxin beta receptor)
- MAP1LC3B2 (microtubule associated protein 1 light chain 3 beta 2)
- MAP4 (microtubule associated protein 4)
- MFAP3 (microfibril associated protein 3)
- MFAP3L (microfibril associated protein 3 like)
- MFGE8 (milk fat globule EGF and factor V/VIII domain containing)
- MIB2 (MIB E3 ubiquitin protein ligase 2)
- MSMO1 (methylsterol monooxygenase 1)
- MSX1 (msh homeobox 1)
- MYBPC1 (myosin binding protein C1)
- NAXD (NAD(P)HX dehydratase)
- NBR1 (NBR1 autophagy cargo receptor)
- NCOA4 (nuclear receptor coactivator 4)
- NDFIP1 (Nedd4 family interacting protein 1)
- NDFIP2 (Nedd4 family interacting protein 2)
- NLRC3 (NLR family CARD domain containing 3)
- NPDC1 (neural proliferation, differentiation and control 1)
- NR4A1 (nuclear receptor subfamily 4 group A member 1)
- OSMR (oncostatin M receptor)
- PAH (phenylalanine hydroxylase)
- PCSK9 (proprotein convertase subtilisin/kexin type 9)
- PDE9A (phosphodiesterase 9A)
- PER1 (period circadian regulator 1)
- PIGQ (phosphatidylinositol glycan anchor biosynthesis class Q)
- PLD3 (phospholipase D family member 3)
- PLEKHB2 (pleckstrin homology domain containing B2)
- POLR1D (RNA polymerase I and III subunit D)
- PRG4 (proteoglycan 4)
- PRNP (prion protein (Kanno blood group))
- PSAP (prosaposin)
- PTPRF (protein tyrosine phosphatase receptor type F)
- PTPRS (protein tyrosine phosphatase receptor type S)
- RBM4 (RNA binding motif protein 4)
- RHOB (ras homolog family member B)
- RHOD (ras homolog family member D)
- RNASE4 (ribonuclease A family member 4)
- RNF130 (ring finger protein 130)
- RNF149 (ring finger protein 149)
- RNF185 (ring finger protein 185)
- SCD (stearoyl-CoA desaturase)
- SDC4 (syndecan 4)
- SERINC1 (serine incorporator 1)
- SERINC3 (serine incorporator 3)
- SERINC5 (serine incorporator 5)
- SESN2 (sestrin 2)
- SGSH (N-sulfoglucosamine sulfohydrolase)
- SH3YL1 (SH3 and SYLF domain containing 1)
- SIRT7 (sirtuin 7)
- SLC26A11 (solute carrier family 26 member 11)
- SLC30A1 (solute carrier family 30 member 1)
- SLC4A2 (solute carrier family 4 member 2)
- SPINT2 (serine peptidase inhibitor, Kunitz type 2)
- SQLE (squalene epoxidase)
- SQSTM1 (sequestosome 1)
- STC2 (stanniocalcin 2)
- TAX1BP1 (Tax1 binding protein 1)
- TEX15 (testis expressed 15, meiosis and synapsis associated)
- TMEM200A (transmembrane protein 200A)
- TMEM248 (transmembrane protein 248)
- TMEM59 (transmembrane protein 59)
- TMUB1 (transmembrane and ubiquitin like domain containing 1)
- TNFRSF10A (TNF receptor superfamily member 10a)
- TNFRSF10B (TNF receptor superfamily member 10b)
- TNFRSF10D (TNF receptor superfamily member 10d)
- TNFRSF1A (TNF receptor superfamily member 1A)
- TNFRSF21 (TNF receptor superfamily member 21)
- TP53 (tumor protein p53)
- TSPAN3 (tetraspanin 3)
- TTC17 (tetratricopeptide repeat domain 17)
- UGCG (UDP-glucose ceramide glucosyltransferase)
- VTN (vitronectin)
- ZBTB17 (zinc finger and BTB domain containing 17)
- ZNF225 (zinc finger protein 225)
- ZNF451 (zinc finger protein 451)
- ZNF503 (zinc finger protein 503)
- ZNF587 (zinc finger protein 587)
- ZRSR2 (zinc finger CCCH-type, RNA binding motif and serine/arginine rich 2)

Down-regulated or lower (149):
AKAP12, AKIRIN2, ALKBH7, ALMS1, AMD1, APBB1, ARHGAP19, ARHGEF39, ARID3A, ARL13B, ASF1B, ASPM, ATAD5, BARD1, BRCA1, BRIP1, BRWD1, BUB1, CASP8AP2, CBLC, CCDC170, CCNA2, CCNB2, CCNE2, CCNF,
CDC20, CDC25B, CDC25C, CDC6, CDC7, CDCA7, CDKN3, CENPF, CEP55, CEP97, CHEK1, CLSPN, CSTF2, CYP24A1, DAB2, DBF4, DCLRE1A, DEPDC1, DLG5, DNA2, DONSON, DTX3L, DUSP6, E2F8, ESCO2,
EXO1, FAM111B, FAM117A, FAM117B, FAM161A, FAU, FBXO33, FBXO5, GAS2L3, GEN1, GMNN, GNB5, GNL2, GRB7, H3-3A, HELLS, HNRNPA1, HPSE, IRF2, IRF2BP2, IVNS1ABP, JRKL, KIAA0586, KLHL25, KMT5A,
KNL1, KNSTRN, LENG9, MARCHF7, MCM9, MLLT3, MLPH, MMADHC, MT2A, N4BP2L2, NABP1, NCOA1, NDC80, NEIL3, NEK2, NOVA2, NPAT, NR1D1, NUF2, ODC1, PAIP2, PCLAF, PHLPP1, PLK1, PPP1R15B,
PRELID1, PSRC1, PTTG1, QKI, RAD51, RAD51AP1, RAD54B, RBIS, RGS12, RGS3, RMDN2, RNF26, RPL37A, RRM2, SAXO6, SEC14L1, SKA1, SKA2, SMAD3, SOX6, STIL, STK17B, SURF6, SYTL3, TBC1D12,
TCHP, TIPE1, TMUB2, TNS4, TP73, TPGS1, TRAK2, TSEN15, TTK, TUFT1, UBE2C, UBE2J1, UBE2T, UHRF1, USP54, WDR25, ZBTB10, ZGRF1, ZMYM5, ZMYND19, ZNF217, ZNF611, ZNF646, ZNF814
